# LY2090314_NCI-H596

Organism: Homo sapiens
Source: Harmonizome dataset Tahoe Therapeutics Tahoe 100M Perturbation Atlas
Set type: drug perturbation
Association: gene-drug perturbation associations by differential expression of gene following drug perturbation
Measurement: gene expression by RNA-seq

LY2090314 perturbation in NCI-H596 cell line (Tahoe Therapeutics)

Increased expression (70):
- EXT1 (exostosin glycosyltransferase 1)
- PDE10A (phosphodiesterase 10A)
- NALF1 (NALCN channel auxiliary factor 1)
- HMGA2 (high mobility group AT-hook 2)
- PTK2 (protein tyrosine kinase 2)
- ASPH (aspartate beta-hydroxylase)
- PRKG1 (protein kinase cGMP-dependent 1)
- HSP90B1 (heat shock protein 90 beta family member 1)
- ADGRB3 (adhesion G protein-coupled receptor B3)
- PDE4D (phosphodiesterase 4D)
- NAV1 (neuron navigator 1)
- ROBO2 (roundabout guidance receptor 2)
- MYCBP2 (MYC binding protein 2)
- CDH13 (cadherin 13)
- PITPNC1 (phosphatidylinositol transfer protein cytoplasmic 1)
- ZBTB20 (zinc finger and BTB domain containing 20)
- PDE3A (phosphodiesterase 3A)
- HSPD1 (heat shock protein family D (Hsp60) member 1)
- GOLGA4 (golgin A4)
- RPL19 (ribosomal protein L19)
- LDHA (lactate dehydrogenase A)
- DST (dystonin)
- MMAB (metabolism of cobalamin associated B)
- TPT1 (tumor protein, translationally-controlled 1)
- EIF1 (eukaryotic translation initiation factor 1)
- GBE1 (1,4-alpha-glucan branching enzyme 1)
- FNDC3B (fibronectin type III domain containing 3B)
- MAML3 (mastermind like transcriptional coactivator 3)
- HSP90AB1 (heat shock protein 90 alpha family class B member 1)
- COL6A3 (collagen type VI alpha 3 chain)
- CADM2 (cell adhesion molecule 2)
- INHBA (inhibin subunit beta A)
- WAC (WW domain containing adaptor with coiled-coil)
- FTL (ferritin light chain)
- TRIO (trio Rho guanine nucleotide exchange factor)
- USP34 (ubiquitin specific peptidase 34)
- PRRC2C (proline rich coiled-coil 2C)
- GMDS (GDP-mannose 4,6-dehydratase)
- SQSTM1 (sequestosome 1)
- SEMA3A (semaphorin 3A)
- JMJD1C (jumonji domain containing 1C)
- HSP90AA1 (heat shock protein 90 alpha family class A member 1)
- NKD1 (NKD inhibitor of Wnt signaling pathway 1)
- RPS3 (ribosomal protein S3)
- NLGN1 (neuroligin 1)
- ZC3H3 (zinc finger CCCH-type containing 3)
- RAD51B (RAD51 paralog B)
- ZNF292 (zinc finger protein 292)
- SMYD3 (SET and MYND domain containing 3)
- ARHGEF12 (Rho guanine nucleotide exchange factor 12)
- DOCK4 (dedicator of cytokinesis 4)
- DLG1 (discs large MAGUK scaffold protein 1)
- ACTN4 (actinin alpha 4)
- RPS12 (ribosomal protein S12)
- P4HB (prolyl 4-hydroxylase subunit beta)
- ITGA2 (integrin subunit alpha 2)
- NAP1L1 (nucleosome assembly protein 1 like 1)
- SLC2A3 (solute carrier family 2 member 3)
- CD55 (CD55 molecule (Cromer blood group))
- SYT1 (synaptotagmin 1)
- DSCAM (DS cell adhesion molecule)
- TMTC2 (transmembrane O-mannosyltransferase targeting cadherins 2)
- REV3L (REV3 like, DNA directed polymerase zeta catalytic subunit)
- CCNI (cyclin I)
- ADAMTS6 (ADAM metallopeptidase with thrombospondin type 1 motif 6)
- ESYT2 (extended synaptotagmin 2)
- ARID1B (AT-rich interaction domain 1B)
- CHST11 (carbohydrate sulfotransferase 11)
- DYNC1H1 (dynein cytoplasmic 1 heavy chain 1)
- PKM (pyruvate kinase M1/2)

Decreased expression (69):
FN1, GAPDH, PTMA, TMSB10, ATP2B1, EGFR, ARID2, AKAP12, HNRNPA2B1, THSD4, RBPJ, ANXA2, UBC, RPS6, RPS27A, DCBLD2, RPL23, CD44, YWHAZ, LMO7, LIMS1, PSD3, MYOF, CXCL8, GPHN,
KCNQ5, ERO1A, MAP4K4, RLF, MED13L, RTN4, WDFY3, ADAM10, EEF2, PRKCA, GPC6, NUP58, NR3C1, SLTM, HSPA5, VIM, MYH9, DOCK5, ACTG1, POLR2A, PARD3, SRPK2, ANKRD12, DPP10, CALM1,
EFNA5, NAMPT, WSB1, CUX1, UBE2E2, LPP, MYO1E, PABPC1, SAMD4A, PGK1, EIF4G3, NDRG1, AGAP1, RPL31, DNAJC5, IMMP2L, NFAT5, SETD5, RABGEF1
